# LJP009 HCC515 24H-MGCD-265-10

Organism: Homo sapiens
Source: Enrichr library LINCS L1000 Chem Pert
Set type: genes differentially expressed after treatment with a drug or compound
Resource: https://clue.io/

Up-regulated or higher (37):
ACKR3, ACLY, ACTG2, AMIGO2, ANKMY2, AQP3, BZW2, CARMIL1, CETN2, CNN1, CPE, DDX3Y, DES, DPT, EIF1AY, EPB41L3, FBXL12, FDPS, FGG, GLUL, GREM1, GUSBP3, HMGCS1, HSPB8, IGFBP6,
KDM5D, MTHFD2, NSDHL, PCOLCE2, PHGDH, PLN, RBPMS, RGS1, RGS2, RPS4Y1, SELENOP, TPM2

Down-regulated or lower (21):
CXCL14, FGFR2, ARL4C, NTRK2, LIPG, LAMP5, YKT6, AUTS2, S100A6, STC2, CLDN3, IGFBP4, CKS2, DLK1, LGALS3, CTNND1, GABBR2, GABRP, PRAME, RGS4, XIST
